Organism: Homo sapiens
Source: Harmonizome dataset CMAP Signatures of Differentially Expressed Genes for Small Molecules
Set type: small molecule perturbation
Association: gene-small molecule associations by differential expression of gene following small molecule perturbation
Measurement: gene expression by microarray

Increased expression (100):
- TMEM151B (transmembrane protein 151B)
- ASMTL (acetylserotonin O-methyltransferase like)
- FZD2 (frizzled class receptor 2)
- MTMR12 (myotubularin related protein 12)
- TUBA4B (tubulin alpha 4b)
- ACOX3 (acyl-CoA oxidase 3, pristanoyl)
- SGTA (small glutamine rich tetratricopeptide repeat co-chaperone alpha)
- GPSM3 (G protein signaling modulator 3)
- HIPK2 (homeodomain interacting protein kinase 2)
- PISD (phosphatidylserine decarboxylase)
- SPIDR (scaffold protein involved in DNA repair)
- MCF2L (MCF.2 cell line derived transforming sequence like)
- SPDEF (SAM pointed domain containing ETS transcription factor)
- LSM12 (LSM12 homolog)
- PPP2R1B (protein phosphatase 2 scaffold subunit Abeta)
- ITGB5 (integrin subunit beta 5)
- ARRB2 (arrestin beta 2)
- NUDT4 (nudix hydrolase 4)
- MAST2 (microtubule associated serine/threonine kinase 2)
- TRMT61A (tRNA methyltransferase 61A)
- SPG7 (SPG7 matrix AAA peptidase subunit, paraplegin)
- SRPRA (SRP receptor subunit alpha)
- PIK3IP1 (phosphoinositide-3-kinase interacting protein 1)
- CLGN (calmegin)
- DENND2D (DENN domain containing 2D)
- CRYM (crystallin mu)
- DOCK4 (dedicator of cytokinesis 4)
- ACACA (acetyl-CoA carboxylase alpha)
- NBPF10 (NBPF member 10)
- CD59 (CD59 molecule (CD59 blood group))
- GEMIN4 (gem nuclear organelle associated protein 4)
- GNA12 (G protein subunit alpha 12)
- DMAC2 (distal membrane arm assembly component 2)
- UCN (urocortin)
- CSNK1D (casein kinase 1 delta)
- INTS9 (integrator complex subunit 9)
- PPIEL (peptidylprolyl isomerase E like (pseudogene))
- DEAF1 (DEAF1 transcription factor)
- PEX7 (peroxisomal biogenesis factor 7)
- TRMO (tRNA methyltransferase O)
- TMSB4Y (thymosin beta 4 Y-linked)
- LDAF1 (lipid droplet assembly factor 1)
- ZC3H12A (zinc finger CCCH-type containing 12A)
- HP (haptoglobin)
- EHD1 (EH domain containing 1)
- CHD3 (chromodomain helicase DNA binding protein 3)
- MTM1 (myotubularin 1)
- TRIB2 (tribbles pseudokinase 2)
- ARHGEF38 (Rho guanine nucleotide exchange factor 38)
- TDRD3 (tudor domain containing 3)
- PPIL2 (peptidylprolyl isomerase like 2)
- STK17B (serine/threonine kinase 17b)
- YIPF2 (Yip1 domain family member 2)
- IFITM3 (interferon induced transmembrane protein 3)
- RNF144A (ring finger protein 144A)
- LMAN1 (lectin, mannose binding 1)
- OGDH (oxoglutarate dehydrogenase)
- RBM8A (RNA binding motif protein 8A)
- CES2 (carboxylesterase 2)
- PIK3C2B (phosphatidylinositol-4-phosphate 3-kinase catalytic subunit type 2 beta)
- SRSF6 (serine and arginine rich splicing factor 6)
- CACFD1 (calcium channel flower domain containing 1)
- DNM2 (dynamin 2)
- CDHR2 (cadherin related family member 2)
- PADI1 (peptidyl arginine deiminase 1)
- NDRG2 (NDRG family member 2)
- TBC1D2B (TBC1 domain family member 2B)
- CCNG2 (cyclin G2)
- ENO3 (enolase 3)
- BAG3 (BAG cochaperone 3)
- NPDC1 (neural proliferation, differentiation and control 1)
- JRKL (JRK like)
- FKBP2 (FKBP prolyl isomerase 2)
- MPV17 (mitochondrial inner membrane protein MPV17)
- MAST3 (microtubule associated serine/threonine kinase 3)
- OGG1 (8-oxoguanine DNA glycosylase)
- SGPL1 (sphingosine-1-phosphate lyase 1)
- FLRT2 (fibronectin leucine rich transmembrane protein 2)
- SRRM1 (serine and arginine repetitive matrix 1)
- TMCO6 (transmembrane and coiled-coil domains 6)
- ALOXE3 (arachidonate epidermal lipoxygenase 3)
- IRF2BP1 (interferon regulatory factor 2 binding protein 1)
- HP1BP3 (heterochromatin protein 1 binding protein 3)
- NKX3-1 (NK3 homeobox 1)
- CCL23 (C-C motif chemokine ligand 23)
- ZNF419 (zinc finger protein 419)
- MYL10 (myosin light chain 10)
- ADAM8 (ADAM metallopeptidase domain 8)
- SPOUT1 (SPOUT domain containing methyltransferase 1)
- DCTN1 (dynactin subunit 1)
- ELMO2 (engulfment and cell motility 2)
- CALR (calreticulin)
- RRP12 (ribosomal RNA processing 12 homolog)
- LRRN2 (leucine rich repeat neuronal 2)
- SOX4 (SRY-box transcription factor 4)
- ARHGEF15 (Rho guanine nucleotide exchange factor 15)
- GCDH (glutaryl-CoA dehydrogenase)
- PIP5K1C (phosphatidylinositol-4-phosphate 5-kinase type 1 gamma)
- UBE2B (ubiquitin conjugating enzyme E2 B)
- AKIP1 (A-kinase interacting protein 1)

Decreased expression (99):
ABCC4, ACIN1, ACTR8, ADTRP, ALPK1, ANKFY1, ANKRD11, AP1G1, AP1G2, APOBR, ARFGAP1, ASTE1, ATXN2, BBC3, BCL2L2, BRD9, BRIX1, C6orf47, CBFA2T3, CCDC9, CCL4, CCNL2, CD82, CDCP1, CEP72,
CHRNA2, CHRNA6, CHRNB2, CHST5, CINP, CNP, COQ6, DNAAF2, DNAJC11, EIF2AK2, FHIP2B, FOCAD, FTSJ3, GCLM, GPRC5D, HLA-DRB1, HOMER1, IFNA17, IGKV1D-13, IP6K1, ISOC1, LOC202181, LOC729164, LYPLA2P1, MACROD1,
MAGOHB, MAGT1, MAML3, MBIP, MLYCD, MPDU1, MRTO4, MTG1, NMB, NPIPB15, NUBP2, NUDT2, PAQR6, PDK1, PIM2, PIN1, PODNL1, PPM1G, PRR14L, PTPN9, PTPRCAP, RAB3IL1, RAB8B, RIPK1, RPL39L,
SCML1, SELP, SEMA4D, SIRT6, SLC22A4, SLC35E3, SLC39A1, SPON2, STX4, SUOX, SYT13, TCTN2, TIGAR, TJP2, TMEM223, TOMM22, TSPYL2, TULP4, UBE2NL, VPS39, ZNF197, ZNF253, ZNF263, ZNF768

Set: monocrotaline-1757
